# Genes Changed In Cerebellum Of 18 Week Old WT Mice Vs Atxn 1 154Q/2Q Mice Both Treated With Vehicle GSE114674

Organism: Homo sapiens
Source: Enrichr library HDSigDB Human 2021
Set type: gene signatures collected for Huntington's disease research
Resource: https://www.hdinhd.org/

Genes (130):
AFAP1L2, AKAP7, AP1S1, APP, ASPNAT, ASRGL1, ASXL2, ATCAY, B3GAT1, CBLB, CD46, CDC14B, CDC14C, CDC42EP1, CDK5R2, CHD1, CHST2, CLDN5, CNOT6L, CNTLN, CPSF6, CRELD1, CTPS2, CYLD, DAAM2,
DNAJC16, DPF3, DUSP15, DYM, EDNRB, ELMO1, EMP2, EPC2, FAM117A, FBXL15, FBXO10, FGD4, FIRRE, FOXN3, FRMD6, FUS, GAS1, GMPR, GPCPD1, GPR137C, GPX1, GYS1, HDAC4, HMG20A, HNRNPD,
HSD17B12, HTRA1, INO80, INSR, KCNAB2, KCNJ10, LDLRAP1, LIFR, LMAN2, LPP, LUC7L2, LYSMD3, MAPK12, MCCC1, MEF2A, MRPS24, MXI1, NAE1, NEFL, NEFM, NEMF, NFIA, NOS1, NPAT, NPHP3,
OCEL1, PARP2, PDSS1, PFKFB3, PI4K2A, PKIA, PNPO, PRMT2, PRRT3, PTPN5, RAB30, RALGPS1, RBM3, RBM4, RBM43, RBM4B, RCC2, RESP18, RIMS3, RIPOR2, SAC3D1, SCN4B, SDF2L1, SERPINH1, SHC3,
SLC25A25, SLC6A17, SLC6A6, SNX30, STARD3, STK3, SV2C, TMEFF2, TMEM161B, TMT1A, TOB1, TP53INP2, TRAF4, TSHZ2, TUBB2A, TUBB2B, TUBB4B, TULP4, UBXN7, UPF3B, USP48, VAMP1, WDR3, ZCCHC7, ZFHX2,
ZKSCAN2, ZNF182, ZNF521, ZNF771, ZRANB1

Study: GSE114674
